Organism: Homo sapiens
Source: Enrichr library LINCS L1000 Chem Pert Consensus Sigs
Set type: genes differentially expressed after treatment with a drug or compound
Resource: https://maayanlab.cloud/sigcom-lincs/#/Download

Up-regulated or higher (242):
ALB, PDZK1, MICALL2, PIK3C2B, LGALS3, PAN2, PLIN2, GABRP, MDK, DUSP11, ITM2C, HSPA6, ARMCX1, SCG5, ACAA2, LYPD3, CA2, GRINA, PEG3, LEPR, EEF1A2, DOK5, NPDC1, CRP, ARHGAP32,
SLC26A3, CHST15, DEFB1, MYOM2, KLK8, VPS37B, ASS1, NDP, NFIL3, CLDN10, LGALS4, CPSF1, S100A14, CDC25B, PTX3, RHOC, CSF3R, ANXA4, CA12, RCBTB2, KLHL21, TMPRSS3, NPY1R, TLE1, SCGB2A1,
FCGBP, ETHE1, KCNJ2, HMOX1, PSD3, MT1H, SCD5, ACADVL, CX3CL1, GOLGA8A, WDR6, TNNT1, CPT1A, TCEAL9, DGKZ, TPBG, MT1E, GAS6, MS4A3, MMP7, TTN, KCTD5, CD40, CYBA, CXCL8,
ANO1, PUF60, CCDC93, SLN, PLCB3, ACSL5, PBLD, UGT2B15, ADD3, C2CD2, LY6E, DLK1, CLDN7, SLC23A2, UCP2, PTEN, BLVRB, TBL1XR1, GATA3, CXCL5, GRAMD2B, SUCLG2, MYO1D, FABP1, APBB2,
CRABP2, TPM2, DNTTIP2, MAT2A, HMGCS2, FGFR2, PCK1, GABRE, HSD17B2, SELENOW, IL17RB, GSE1, NPTX2, DEPTOR, AOPEP, KRT7, KLHL41, INAVA, PPBP, S100P, MB, MAGI2, RNF167, PPIF, TMEM164,
STK26, AK5, TSC22D1, BAALC, CHPT1, SCGB1D2, ANPEP, UCHL1, NTRK2, CDK5RAP3, SERPINA1, RSRP1, MYH2, SESN1, TRAF5, NTS, NMU, GIPC2, IGFBP2, RTN2, TRPS1, PRDX2, PDLIM4, CHI3L1, CALHM2,
LPCAT4, MT1HL1, ACTA1, MPST, OPHN1, CAMK2N1, MYBPC1, PDE2A, BID, DGAT1, FOXG1, UGT2B17, NT5DC2, TNNC2, MAPK13, JCHAIN, EMID1, CHP2, IRS2, ST3GAL6, HLA-DQA1, SPRED2, HSPA8, ZDHHC4, SLC35E2B,
PRKACB, MT1G, HERPUD1, ZNF32, CDC20, RND3, OLFM4, PDE4A, ELANE, GPM6A, SST, PCDH8, KRT23, NRGN, MRPS16, AKR1C3, RUBCNL, ABCC5, MT1M, NQO1, GATM, ALOX5, CYC1, XYLT1, PROM1,
ECHDC2, GRAMD1C, ZFP36L2, TST, AHNAK, CST3, KRT20, MAMLD1, MYL1, EPS8, DHRS2, UQCRFS1, PIEZO1, TGFBI, AOC1, LY6D, WNT5A, LY75, ZNF302, ARGLU1, TAC1, HEPH, PLCB1, MMD, PTPRE,
PON2, CLC, IDH2, GSDMB, TARBP1, GCLM, HBB, HSD11B2, SNCAIP, ABCC3, RAB13, TSPAN7, HMGA1, SPR, MT1F, MYOT, S100A9

Down-regulated or lower (247):
EZR, TGM2, NPL, CNPY3, HPRT1, RPS26, LRRFIP1, TMC5, SLC27A2, AMACR, VIM, RPS4Y1, GUCY1A1, AKAP10, SLC26A2, PMEPA1, ACTG2, TPPP3, IL13RA2, TGFBR2, MBP, SPOCK1, COL15A1, MTUS1, UBB,
ARL6IP5, IL6ST, FAM107A, TESC, STK39, EGR1, ALDH1A3, MYH10, MFAP2, IGF1R, FBLN1, IER3, NXN, ENPP2, COPB2, ADRB2, WWTR1, ADH1B, AP2B1, CSRP2, IFI16, CEACAM6, GEM, CCNB1, SMS,
CD2, FDPS, ROGDI, PLA1A, TNFSF4, IER2, DLC1, IL6, A2M, G0S2, CFH, ACKR1, IFT57, SPARCL1, CCL19, ENPP1, MYH11, P2RX5, DNM1L, MFAP4, EPB41L3, ELK3, DDX3Y, FABP5, CLIC4,
GSN, AKAP12, AGT, CHIT1, MGP, GSPT1, ARTN, MMP9, PSMF1, GPNMB, EDNRA, AOC3, CLTB, ATP9B, LAMC1, MICAL2, SYNM, S100A2, ERAP2, BBX, SERPINF1, F3, ZNF589, RASL12, EEF1E1,
CLEC2B, CST7, PTGER4, IPO13, GALNT11, RFC2, TIAM1, SPART, GJA1, SRC, RGS2, CHI3L2, NUDT9, LAMB1, ZWILCH, GNG11, HLA-DPA1, PSMD10, CXCL9, ACAT2, C3, GPC3, HSPB8, PCOLCE2, TFPI2,
SASH3, ELOVL5, AEBP1, DUS1L, CHRNA3, EIF1AY, FOS, KLK2, APOD, ASPN, DCBLD2, DPYSL3, PIEZO2, LPP, BNC2, GAS7, PDK3, HMGCS1, CRISPLD2, MSMB, PDIA3, SYNE1, HDAC9, ZFP36, PLTP,
CXADR, CTSZ, CGA, UTRN, ERGIC2, ZSCAN18, KLF2, PITPNC1, JMJD6, PDGFRL, PFDN6, SFTPC, FERMT2, NDNF, NQO2, NR4A1, GULP1, GADD45B, GPRC5A, PHACTR2, PGC, CYB561, LPCAT1, PDE8B, MITF,
PXDN, SPINK2, GALNT2, AHNAK2, MPDZ, FRS2, SFRP1, RGS17, BCHE, LPXN, PBX3, GGTLC1, ABHD2, MEA1, JPT1, TIPARP, STOM, LAT2, ATF6, CXCL13, DNAJB6, GALNT7, BYSL, ARID4B, MAGT1,
RPS6KA1, NPC1, ITM2A, DNAJA3, FABP4, PLA2G2A, SFTPA2, SFTPB, HES1, PLN, ANXA5, RGS16, RDH11, KDM5D, SH3TC1, PSMD2, BACE2, GLUL, PPP1R13B, ASCL1, FMO2, SCGB1A1, ANXA3, ZCCHC24, SLIT2,
PEX6, GMDS, CENPU, ANOS1, NFKBIB, MALL, RGS5, NOX4, MSMO1, ADAMTS1, SEC62, NANS, LDLR, TNC, SPARC, CALCA, MAP7, LGALS3BP, TBC1D8, SGK1, ATF3, GGT1

Gene list: SU-4312
